MOMELOTINIB
Homo sapiens, PTMsigDB

Category: sites that change under a drug in P100 assays

Proteins with sites that go up (112):
- CKB (creatine kinase B): S4 up
- HDAC7 (histone deacetylase 7): S181 up
- ASF1B (anti-silencing function 1B histone chaperone): S198 up
- CTDSPL2 (CTD small phosphatase like 2): S9 up
- MISP (mitotic spindle positioning): S471 up
- ILF3 (interleukin enhancer binding factor 3): S382 up
- NUFIP2 (nuclear FMR1 interacting protein 2): S652 up
- PHLDB1 (pleckstrin homology like domain family B member 1): S470 up
- DDI2 (DDI proteasomal shuttling factor 2): S194 up
- USP5 (ubiquitin specific peptidase 5): S783 up
- CRIP2 (cysteine rich protein 2): S115 up
- MPRIP (myosin phosphatase Rho interacting protein): T542 up
- EDC4 (enhancer of mRNA decapping 4): S6 up
- BIN1 (bridging integrator 1): S331 up
- DDX46 (DEAD-box helicase 46): S804 up
- HMGN2 (high mobility group nucleosomal binding domain 2): S29 up
- MLLT3 (MLLT3 super elongation complex subunit): S301 up
- PTPN12 (protein tyrosine phosphatase non-receptor type 12): S435 up
- WBP11 (WW domain binding protein 11): S600 up
- CCDC8 (coiled-coil domain containing 8 subunit of 3M complex): S142 up
- JPT2 (Jupiter microtubule associated homolog 2): S69 up
- TAGLN3 (transgelin 3): S185 up
- BAD (BCL2 associated agonist of cell death): S99 up
- AHCTF1 (AT-hook containing transcription factor 1): S1232 up
- AKAP12 (A-kinase anchoring protein 12): S1328 up
- ARHGEF7 (Rho guanine nucleotide exchange factor 7): S694 up
- TTC28 (tetratricopeptide repeat domain 28): S2224 up
- NCOA5 (nuclear receptor coactivator 5): S126 up
- ARHGAP35 (Rho GTPase activating protein 35): S589 up
- EIF4B (eukaryotic translation initiation factor 4B): S422 up; S192 up; S230 up; S359 up
- CIC (capicua transcriptional repressor): S739 up
- GIGYF2 (GRB10 interacting GYF protein 2): S30 up
- SNRPA1 (small nuclear ribonucleoprotein polypeptide A'): T180 up
- ZC3H11A (zinc finger CCCH-type containing 11A): S290 up
- MAP4 (microtubule associated protein 4): S806 up
- CD2AP (CD2 associated protein): S458 up
- DNMT1 (DNA methyltransferase 1): S143 up
- ATXN10 (ataxin 10): S12 up
- MAGED2 (MAGE family member D2): S206 up
- PCM1 (pericentriolar material 1): S1283 up; S93 up
- PPP1R12C (protein phosphatase 1 regulatory subunit 12C): T560 up
- MICALL1 (MICAL like 1): S309 up
- KTI12 (KTI12 chromatin associated homolog): S200 up
- COG3 (component of oligomeric golgi complex 3): S663 up
- NUCLEOLIN (nucleolin multifunctional protein): T121 up
- REPS1 (RALBP1 associated Eps domain containing 1): S143 up
- ACACA (acetyl-CoA carboxylase alpha): S80 up
- NUMA1 (nuclear mitotic apparatus protein 1): S1969 up
- EDF1 (endothelial differentiation related factor 1): S4 up
- CHAMP1 (chromosome alignment maintaining phosphoprotein 1): S214 up
- PNN (pinin, desmosome associated protein): S66 up
- DOCK6 (dedicator of cytokinesis 6): S1308 up
- DNPH1 (2'-deoxynucleoside 5'-phosphate N-hydrolase 1): S12 up
- CAMKK2 (calcium/calmodulin dependent protein kinase kinase 2): S511 up
- RTKN (rhotekin): S106 up
- PDAP1 (PDGFA associated protein 1): S176 up
- INO80C (INO80 complex subunit C): S26 up
- SON (SON DNA and RNA binding protein): S2238 up
- THRAP3 (thyroid hormone receptor associated protein 3): S575 up
- MON2 (MON2 regulator of endosome-to-Golgi trafficking): S1214 up
- HNRNPAB (heterogeneous nuclear ribonucleoprotein A/B): S255 up
- KAT6A (lysine acetyltransferase 6A): S974 up
- SRRM2 (serine/arginine repetitive matrix 2): T2409 up; S876 up
- CHD4 (chromodomain helicase DNA binding protein 4): S1535 up
- HDLBP (high density lipoprotein binding protein): S645 up
- TRIM28 (tripartite motif containing 28): S473 up
- PARN (poly(A)-specific ribonuclease): S557 up
- DFFA (DNA fragmentation factor subunit alpha): S28 up
- NUP50 (nucleoporin 50): S221 up
- PPP1R14B (protein phosphatase 1 regulatory inhibitor subunit 14B): T143 up
- ZBTB7A (zinc finger and BTB domain containing 7A): T405 up
- WDR62 (WD repeat domain 62): S1123 up
- HP1BP3 (heterochromatin protein 1 binding protein 3): S465 up
- DPYSL5 (dihydropyrimidinase like 5): T509 up
- PTK2 (protein tyrosine kinase 2): S910 up
- CDK2 (cyclin dependent kinase 2): Y15 up
- RANBP1 (RAN binding protein 1): S60 up
- EIF3A (eukaryotic translation initiation factor 3 subunit A): S882 up
- PRP4K (pre-mRNA processing factor kinase PRP4K): Y849 up
- PUM1 (pumilio RNA binding family member 1): S209 up
- HSPB1 (heat shock protein family B (small) member 1): S15 up
- RPLP1 (ribosomal protein lateral stalk subunit P1): S104 up
- PWP1 (PWP1 homolog, endonuclein): S50 up
- WDR44 (WD repeat domain 44): T219 up
- SH3KBP1 (SH3 domain containing kinase binding protein 1): S230 up
- FGD1 (FYVE, RhoGEF and PH domain containing 1): S135 up
- ENSA (endosulfine alpha): S83 up
- EIF4G1 (eukaryotic translation initiation factor 4 gamma 1): S1145 up
- TAGLN2 (transgelin 2): S185 up
- WNK1 (WNK lysine deficient protein kinase 1): S2372 up
- CFDP1 (chromatin remodeling protein CFDP1): S250 up
- VIM (vimentin): S66 up; S7 up; S72 up
- RNPS1 (RNA binding protein with serine rich domain 1): S266 up
- NUP214 (nucleoporin 214): S1023 up
- SLAIN2 (SLAIN family member 2): S366 up
- METTL1 (methyltransferase 1, tRNA methylguanosine): S27 up
- SNRPA (small nuclear ribonucleoprotein polypeptide A): T131 up
- C8orf33 (chromosome 8 open reading frame 33): T19 up
- NUP153 (nucleoporin 153): S614 up
- LMNB1 (lamin B1): T20 up
- ARMC1 (armadillo repeat containing 1): S260 up
- TMSB10 (thymosin beta 10): S12 up
- KAT7 (lysine acetyltransferase 7): T88 up
- AJM1 (apical junction component 1 homolog): S109 up
- RBM14 (RNA binding motif protein 14): S618 up
- DDX20 (DEAD-box helicase 20): S500 up
- ZYX (zyxin): S281 up
- CFL1 (cofilin 1): S3 up
- CLK2 (CDC like kinase 2): S142 up
- ERC1 (ELKS/RAB6-interacting/CAST family member 1): S21 up
- CEP170 (centrosomal protein 170): S359 up
- CDK3 (cyclin dependent kinase 3): Y15 up

Proteins with sites that go down (46):
- BCAS3 (BCAS3 microtubule associated cell migration factor): S480 down
- CBX5 (chromobox 5): S92 down
- CDC42EP4 (CDC42 effector protein 4): S292 down
- CDK1 (cyclin dependent kinase 1): Y15 down
- CTTNBP2NL (CTTNBP2 N-terminal like): S568 down
- DNTTIP1 (deoxynucleotidyltransferase terminal interacting protein 1): S161 down
- EHD2 (EH domain containing 2): S468 down
- EPS15L1 (epidermal growth factor receptor pathway substrate 15 like 1): S255 down
- F2RL1 (F2R like trypsin receptor 1): S384 down
- FAM117A (family with sequence similarity 117 member A): S178 down
- LARP1B (La ribonucleoprotein 1B): S60 down
- LRRC47 (leucine rich repeat containing 47): S431 down
- LSP1 (lymphocyte specific protein 1): S252 down
- MSL2 (MSL complex subunit 2): S345 down
- PALLD (palladin, cytoskeletal associated protein): S1104 down
- PBRM1 (polybromo 1): T301 down
- PIMREG (PICALM interacting mitotic regulator): T74 down
- PLEC (plectin): S4386 down
- PML (PML nuclear body scaffold): S505 down
- PPIG (peptidylprolyl isomerase G): T358 down
- PPP1R11 (protein phosphatase 1 regulatory inhibitor subunit 11): S77 down
- PPP1R35 (protein phosphatase 1 regulatory subunit 35): S52 down
- PRDX2 (peroxiredoxin 2): S112 down
- RAB13 (RAB13, member RAS oncogene family): S178 down
- RBBP5 (RB binding protein 5, histone lysine methyltransferase complex subunit): S497 down
- RBM12B (RNA binding motif protein 12B): S254 down
- RBMX (RNA binding motif protein X-linked): S284 down
- RNF20 (ring finger protein 20): S138 down
- RPAIN (RPA interacting protein): S7 down
- RPS6KB2 (ribosomal protein S6 kinase B2): S423 down
- SEPTIN7 (septin 7): T426 down
- SF3B2 (splicing factor 3b subunit 2): S307 down
- SHROOM2 (shroom family member 2): S974 down
- SNIP1 (Smad nuclear interacting protein 1): S52 down
- SNX17 (sorting nexin 17): S440 down
- SPEN (spen family transcriptional repressor): S1278 down
- SRRM1 (serine and arginine repetitive matrix 1): S638 down; S450 down
- SRSF11 (serine and arginine rich splicing factor 11): S449 down
- TCOF1 (treacle ribosome biogenesis factor 1): S1378 down
- TOP2B (DNA topoisomerase II beta): S1581 down
- TOR1AIP1 (torsin 1A interacting protein 1): S215 down
- TTN (titin): S33614 down
- WIZ (WIZ zinc finger): S1517 down
- ZEB1 (zinc finger E-box binding homeobox 1): S955 down
- ZEB2 (zinc finger E-box binding homeobox 2): S1050 down
- ZSWIM8 (zinc finger SWIM-type containing 8): S567 down

Proteins with sites that go both ways (6):
- CNOT12 (CCR4-NOT transcription complex subunit 12): S498 down; S672 up
- HUWE1 (HECT, UBA and WWE domain containing E3 ubiquitin protein ligase 1): S3555 up; S3757 down
- SOS1 (SOS Ras/Rac guanine nucleotide exchange factor 1): S1134 up; S1167 down
- MKI67 (marker of proliferation Ki-67): S1207 down; S584 up
- AHNAK (AHNAK nucleoprotein): S1068 up; T4564 up; S559 down; S5841 down
- LARP1 (La ribonucleoprotein 1, translational regulator): T785 up; S774 up; S548 down
